# A549 BISINDOLYLMALEIMIDE IX 100NM 24H

Organism: Homo sapiens
Source: Enrichr library Sciplex Drug Perturbation Signatures 2025
Set type: genes differentially expressed after treatment with a drug or compound
Resource: https://jaspar.elixir.no/

Up-regulated or higher (499):
DCAKD, KIAA1671, ITPRID2, CRTC3, HPS5, KLHL20, KIAA0232, HTATSF1, RAD51C, SNAPC3, CADM1, PSMB7, MEIS2, THRAP3, ZC3H3, SPC25, CLU, TSEN2, GOLGB1, FOXM1, SON, ZNF586, URB1, THADA, SRPK2,
ZFR, BRCA1, PBX3, MARCKS, RAD9A, KDM3B, NUCB1, MYLK, ARL4C, DECR1, SPATA7, EZR, ZRANB3, SND1, ENO1, CRTAP, SNRPE, MINK1, NQO1, PIGL, CEACAM6, KPNA2, KIF18A, RPTOR, MYOF,
ABTB3, MED13L, NDUFAF6, VPS13D, CENPK, SEPTIN9, ANXA2, ZDHHC20, MYADM, GRK5, PDIA3, MTCL1, YES1, PDE6D, EFTUD2, DDX52, LRRFIP1, NDE1, TOP2A, TRAF3, GLG1, PARD3, POLR2E, GPX2, NT5C3A,
SFMBT2, AP3B1, MKI67, KIF14, AKR1C2, ST3GAL2, KRT18, RSPO3, CHAF1A, HGD, LRRC20, CAVIN1, AHNAK2, FBXO28, IFT88, RPS4X, RPRD2, NIPSNAP1, GINS1, ACTG1, ABCG2, ACACA, RBM26, FANCA, CYP20A1,
DLG1, RBM15, ITGB3BP, FBXW7, DDX56, UBL4A, PPIG, SYNE1, ROCK1, PIGM, CPLANE1, RBM20, PLEC, GNPDA1, TMPO, UNC13B, H2AX, TRIM37, PPP6R2, PPTC7, CELSR1, CHD9, INTS6, EZH2, ASPM,
BUB1, PTRH2, CPM, CLSTN1, PKM, KDELR1, CADM2, PGRMC1, METTL15, KRT7, AKR1C3, CERS6, VDAC3, TRIM28, RPLP1, ZNF704, SRSF3, WDHD1, SNRNP70, CAAP1, ATP6V0A1, NUSAP1, ACTN4, CPAP, MYO19,
KDM2A, NPM1, STT3A, PPP6C, GTF3C1, EIF2S1, ANXA1, SPIDR, H2AZ2, ATP2A2, MGST1, CANX, TUFM, JPT1, WDPCP, LRIF1, DST, DNAJC22, ARHGAP17, ELOVL6, COX8A, RNF20, LPP, PCNX2, AHNAK,
KCMF1, UBE2H, KNTC1, BCAT2, SCRN1, SLCO3A1, MYO5C, BRI3BP, NCAPG2, STXBP4, ABCC1, ATAD2, NHSL1, DIP2C, CENPE, FANCI, ROCK2, GALNT1, CINP, TMEM185A, UCHL1, KIRREL3, SFTPA2, MTO1, CENPF,
ACSL3, DEAF1, ANKRD28, TNRC18, RPL37, COL4A3, ALDH3A1, MTOR, CLPTM1, SMC1A, UACA, MAPK1, OSBPL8, PDGFD, CARMIL1, CCT3, AKAP1, TANK, FLNA, VEGFB, TUBA1B, MAML2, SMIM44, STIL, RAB27B,
AGR2, SETX, LASP1, MUC5AC, TPM3, FXYD5, SGMS1, XPR1, HAS2, SMOX, UBE2Z, GSR, ALG8, CIZ1, GPC1, SRC, UBA2, SHLD1, MBD5, KIF4A, CKAP5, TMEM33, TOPBP1, BPTF, ANK3,
RUFY2, BUB3, TMSB10, ERH, RPLP2, KRT8, ASAH1, COL27A1, PRDX5, TRAM1, CMIP, ECPAS, HSP90B1, SZRD1, TKT, PDE1C, CTDSPL2, COBL, PHF20, DGCR8, YWHAE, PRMT3, HDGF, PGGT1B, STAT1,
SMURF1, HACD3, ZNF609, TULP3, INTS3, TOP3A, UBE2O, IGSF11, RPL15, CENPV, DCAF5, TANC2, MAGI3, SIK3, TESC, P4HB, ACVR1B, GALNT2, COX6A1, ZNF76, MLEC, TRIP11, HSF1, TGFBI, PDCD4,
PM20D1, FAM168A, GALNT14, MAP3K5, CPPED1, P3H4, CHD7, DUSP16, NEIL3, PPP4R3A, PFKFB3, CLIP2, MAP7, SLIT3, RFX3, PBX1, AOPEP, RBMS1, TNS3, SHLD2, KCNAB2, RNASEH1, CSE1L, PLCE1, NEK4,
CALR, MED13, DHDDS, RNF40, RANBP2, REXO2, STAT6, MGAT5, POTEF, SLC7A11, RAD51B, PDE4B, DDX17, SQLE, REV3L, DSPP, NALF1, CYTH3, CWC27, PRKCA, SCAMP5, AFG2A, SLC66A1, TPD52, SLC38A6,
TACC1, NSRP1, NCKAP5, PTPN4, FTL, DIP2B, MRPL41, KIAA1549, RPS2, CEP128, TRIM33, SMC4, PDLIM7, PPP2R3A, SUSD1, ZNF652, SLC6A6, PALS2, VIM, ANXA4, RABGAP1, PPIB, NME1, MAP2K7, MMS22L,
TRIO, AATF, NAA50, PCSK5, RPRD1A, LRRK1, ABCA3, GDI2, SNX8, PSME3, SUCO, ZNF26, RSBN1L, B3GAT3, U2SURP, TNFRSF10A, MAP4, LBR, PRR11, IMMT, MIPOL1, MAVS, PVR, CDK5RAP2, PSMD8,
FKBP4, VGLL3, PSME4, FTH1, TRAM2, CPEB2, CHD6, SLC44A1, DNAJC5, DHCR24, NSUN5, GPSM2, MRPL13, HARS1, CST3, AFTPH, PSAT1, LAMB1, CTSD, GNA12, TANC1, PFN1, TM4SF1, LARS2, MGST3,
ACSL4, ZNF251, MUSK, ATP5F1C, EVL, CARNMT1, NRM, NCOA6, SELENOI, MYO1E, PDS5A, TPX2, RPS9, EPHX1, DHX9, UQCRH, AHCTF1, FANCD2, POLA2, CNST, TAF15, PPP3CA, YBX3, LOC112694756, GAPDH,
NOL10, FADS2, DENND2B, IMMP2L, VPS35, NKTR, HNRNPM, POLR2L, USP37, GNAQ, GAN, ANTXR1, CASC3, PRPF40A, METTL8, NRCAM, IFI6, RNF43, TYSND1, BRCA2, B4GALT1, HSPBP1, RASA2, FLNB, KLHL23,
EPHB2, PTGR1, LMAN1, MYO10, SPTBN1, KIAA1191, RARRES1, PLEKHA6, SESTD1, TPST1, PNPT1, MAX, NAT8, RBFOX2, USP9X, ATP1B1, MORC4, PPP1R12A, SIPA1L1, ITPRIPL2, POLR1A, IFT81, RPS19, ZRANB2

Down-regulated or lower (500):
ABCC3, ABHD12, ABTB2, ACAP2, ADAM10, ADD1, AFF4, AFG3L2, AGFG1, AGO2, AHI1, AIFM2, AK1, AKAP12, AKAP13, AKT3, ALCAM, ALDH1A1, ALDH2, AMBRA1, AMIGO2, ANKRD44, ANP32A, AP3D1, APBB2,
APLP2, APP, AREG, ARHGAP26, ARHGAP35, ARHGEF12, ARHGEF28, ARID1B, ARID2, ARID4B, ARL15, ARPC2, ASTN2, ATAD1, ATN1, ATP11C, ATP1B3, ATP2B1, ATP5MC1, ATP6AP1, ATRN, AUTS2, B4GALT4, BAIAP2L1, BBX,
BCAS3, BCCIP, BCL2L1, BCLAF1, BICC1, BIRC6, BLTP1, BMPR1A, BMPR2, BRD4, BSG, C1RL, C2CD5, CALU, CAMK2D, CAMKMT, CAPRIN1, CAPZB, CCAR1, CCDC12, CCDC88A, CCNT2, CCNY, CD151, CDK12,
CDK13, CFH, CHCHD2, CLMN, CNOT10, CNOT4, CNTN1, CNTNAP3B, COG5, COL4A4, CP, CPEB3, CPEB4, CRIM1, CRYBG3, CSGALNACT1, CSTPP1, CTBP2, CTNNBL1, CTPS1, CXXC1, CYB5B, CYSTM1, DAPK1, DCDC2,
DDHD1, DDX46, DENND1A, DENND4A, DENND4C, DGUOK, DHRS3, DHTKD1, DNAAF9, DNAJB14, DNAJC1, DNAJC10, DNM2, DPP9, DPYSL2, DRC8, DSG2, ECI1, EEF1D, EEIG1, EFNA5, EGLN1, EHBP1, EIF2S2, EIF4B,
EIF5AL1, ELF2, ELMO1, EML4, EPB41L1, EPC1, EPS8, ERBIN, ERC1, ERRFI1, ETHE1, EXOC1, FAM13B, FANCC, FAT1, FBXL20, FBXO22, FBXW11, FBXW8, FERMT2, FGA, FGD6, FGFR1, FILIP1, FMN1,
FOXP1, FRMD3, GALNT10, GARRE1, GATAD2B, GCFC2, GCLC, GIGYF2, GLS2, GNAI1, GOLGA2, GOLGA4, GOLM2, GPC6, GPCPD1, GPR107, GSPT1, GTF3C2, HADHA, HDLBP, HEATR1, HEATR5B, HGSNAT, HIBADH, HIF1A,
HIP1, HIPK3, HNRNPU, HNRNPUL1, HP1BP3, HSP90AA1, HSPA9, IGF1R, IGF2BP3, IGFBP3, INTS10, IQGAP1, IRS2, ITFG1, ITGAV, ITGB5, ITPR2, ITSN1, JMJD1C, KANSL1, KAT6A, KDM6A, KHDC4, KIF13A, KIF5B,
KIFC3, KLHL5, KMT2A, KMT2C, KMT5B, KPNA6, LAMP2, LARP4, LATS2, LEO1, LGALS12, LIMCH1, LIMS1, LIPH, LLGL2, LMNA, LPGAT1, LRPPRC, LTAP1, MACF1, MAML3, MAP3K14, MAP3K20, MAP3K21, MAPK6,
MARK3, MBTPS1, MCU, MEF2A, MEGF9, MELK, MESD, MINDY2, MLLT3, MLPH, MMAB, MORF4L1, MPG, MPZL1, MSI2, MTA3, MTR, MTUS1, MUC5B, MYCBP2, MYO1D, MYO9A, N4BP2L2, NAA15, NAA25,
NACA, NAMPT, NBEA, NBPF15, NCOA1, NCOA3, NCOR1, NDUFS6, NECTIN2, NEO1, NF1, NFAT5, NFE2L2, NINL, NLGN4Y, NOP58, NR2C1, NRF1, NRG1, NRIP1, NSD3, NT5C2, NTN4, OGA, OGDH,
ORC4, OSBPL10, OSGIN2, P4HA1, PACS1, PAPPA, PAQR5, PARD3B, PATJ, PCDH9, PCDHB16, PCM1, PCMT1, PCNX4, PDCD6IP, PDE10A, PDE3A, PDE4D, PDE7A, PDE8A, PER2, PHACTR2, PHC3, PHF21A, PHF3,
PIBF1, PICALM, PIGN, PIK3C2A, PITPNA, PKN2, PKP4, PLA2G4A, PLCB4, PLD3, PLEKHH2, PLPP1, PMEPA1, POC1B, POGZ, POLK, PPARG, PPM1H, PPP1CA, PPP1R9A, PPP4R1, PPP6R3, PRKAR1A, PRKAR2A, PRKD2,
PRKDC, PRKRIP1, PROCR, PSD3, PSMF1, PTGES3, PTK2, PTP4A2, PTPRG, PTPRJ, PTPRK, PUM1, PXDN, QTMAN, RAB1A, RAB21, RAB6A, RAD18, RAI1, RALGAPA1, RAPH1, RBFOX3, RBM3, RBM6, RBMS2,
RBPMS, RDH11, RERE, RICTOR, RILPL1, RNF115, RNF19A, RNF38, RORA, RPL3, RPL39, RPL7A, RPS16, RPS3, RPS5, RPS7, SCAF8, SCAMP2, SCFD1, SEC11A, SEC31A, SECISBP2L, SEPTIN6, SERINC5, SERPINA2,
SH3D19, SH3PXD2A, SHANK2, SHTN1, SIN3A, SKA2, SKIL, SLA2, SLC12A2, SLC25A2, SLC2A3, SLC30A9, SLC3A2, SLC47A1, SLC4A7, SLMAP, SMAD2, SMAD3, SMAP1, SMARCA1, SNAP25, SOS1, SOX4, SPAST, SPATS2,
SPATS2L, SPECC1, SPIRE1, SPTLC2, SQSTM1, SRBD1, SRFBP1, SRGAP1, SSH2, STAT3, STRN, STYXL1, SUCLG2, SUPT3H, SYMPK, SYNCRIP, SYNE2, TAF1, TASOR2, TAX1BP1, TBC1D8, TBL1X, TBL1XR1, TCF12, TFG,
TFPI, THEM4, THOC2, THRB, THSD4, THSD7A, TJP1, TLK2, TMBIM6, TMCC1, TMED3, TMEM117, TMEM156, TMEM97, TMOD3, TNRC6B, TOP1, TOP2B, TOX3, TPR, TPT1, TRAPPC9, TRMT2B, TTC28, TTC3,
TUBD1, TXN2, TXNRD1, UBE2E2, UBE2G1, UBR1, UBR3, UGGT1, UNC13A, URI1, USP15, USP47, USP53, USP7, USP8, VCAN, VCL, VDAC2, VMP1, VPS45, VPS51, VPS53, VPS8, VSIG10, VTI1A,
VWA8, WAC, WDFY1, WDFY3, WDR43, WNK1, XPC, XPNPEP3, XPO1, YEATS2, YIPF4, YPEL2, ZBTB20, ZC3H4, ZCCHC10, ZCCHC7, ZFAND3, ZFC3H1, ZMYM2, ZMYND8, ZNF280D, ZNF398, ZNF407, ZNF618, ZNF638
